Generating Patterned Studying Diseases GSE131841 1
Homo sapiens, Enrichr library RNAseq Automatic GEO Signatures Human

Study: GSE131841
Set type: genes differentially expressed between conditions of a GEO RNA-seq study

Up-regulated or higher (249):
MRPL10 PTP4A3 SREBF2 MSN LDOC1 KIF21B UNC79 CCNG1 FRMD6 ALDOC RAPGEF2 IGSF1 PALM2AKAP2 CACNA2D1 RBMX ICAM1 NARS2 PPP1R10 PCDHA10 PERP PAIP1 IGF2R PDLIM5 KIAA0319L LRRC40
PANK3 AFF1 CBLN1 CREB3L2 IBTK BOD1 MAP10 CNTNAP3B LDHB MBTD1 BCKDK KCTD10 ALG13 COL22A1 SQLE TFRC BACH1 ATP11C GANAB AGTRAP DZIP3 IARS2 OXA1L COL11A1 MCRIP2P1
CNOT12 DIP2B USP53 EPHA8 CEP170 CDKN2B ACOT13 CTH ZNF875 EIF3C EMC1 FADS2 PCDH11X MKNK2 TMEM74B DMRTA1 DDX10 KRT8 TMEM47 CLASP1 ANKRD17 RPLP1 LRP1 CENPVL3 GSK3B
MMADHC LGMN PDLIM1 CYBA SP8 PEX10 WASHC4 PHIP HADHA CANX DACT1 PRR13 PRRC1 CMIP DIS3 PPP2R2C RAPH1 NOTCH3 GPR19 CNR1 PTP4A1 RIC1 SERPINE1 SAMM50 NEFM
OXSR1 PTK2 PEX5L ETS1 PHLDA2 PRRC2C RBM25 LINGO1 TMEM256 BCL9L SF3B1 CAPN5 CALR UGT3A2 PER1 PTPRU MAPRE2 ARID3A ARHGAP42 ECSIT MARCHF7 SATB1 MRPL3 STOM FBXL19
RACK1 IL2RB C1orf74 ADCY2 PCDHGA11 RASGRP4 BDP1 ZFP36 QARS AC092881.1 RASL10B POLR2A ABCC1 SND1 CTPS2 KDM5B SEPTIN9 CLIC1 PRDM1 PXDN INAVA ZNF254 ZNF609 ACTG1 TRAP1
STEAP2 EDA DSE RNF5 CHD4 CPNE8 SHPRH IGF2BP3 HEY2 IGF2BP1 NOTCH1 DHCR7 IRS1 USP46 MCTP1 IER2 IPMK ZNF460 VARS1 PRKCSH PAIP2B PNPLA3 UBE2V1 GYG2 TMEM69
GALNT13 ARHGEF7 SLC7A8 FDFT1 ANO10 EIF4A1 FUCA2 CS KHDRBS2 CCDC150 CHCHD10 ADISSP MROH5 DHRSX PHGDH TRIM6 ECE1 MYO1B SCD SMG1P2 PLBD2 APEX1 SH2B3 HSD17B12 CHST15
NOMO1 SLC25A6 PHF14 IMPDH2 MTFR1 EPS15L1 PDIA6 CMKLR1 VAT1 WBP2 ADGRA3 PELI1 AKAP7 PCDHA13 PUM1 ACY1 TBCA KIAA1671 GTF3C1 DMAC2 TECR GCAT GMPR2 ECHDC3 PNP
BSG BANK1 TFCP2 MRPL45 AARS1 CDH8 MBOAT7 JUP PYGL ADGRL2 LDLR DDX19B HSPA5 NTPCR BAG6 HMGCS1 SLC6A15 VSIG10L ZMYM3 STK26 COL23A1 HLA-A NME4 AK4

Down-regulated or lower (250):
ABTB1, AC005795.1, AC006445.6, AC007238.1, AC010132.11, AC016716.1, AC017079.3, AC064850.4, AC068137.13, AC079305.5, AC092573.2, AC099535.4, AC104076.2, AC108039.1, AC113404.1, ACTBL2, ACTG1P21, ADAMTSL4, AF131215.1, AHCYP5, AHCYP7, ALDH7A1P3, ALDOAP1, ANP32BP1, ANP32BP3,
AQP2, ARL6IP1P1, ASPN, ATP5F1AP7, ATP5F1BP1, ATP5MC2P1, ATP5PBP7, BTF3P7, C1DP2, C1orf226, C1QBPP2, C1QL1, CAP1P2, CAT, CBFA2T2, CBX3P5, CCKAR, CCT5P1, CCT5P2, CD19, CD36, CDV3P1, CHCHD3P1, CHCHD3P3, CHCHD4P4,
CLIC1P1, COL6A6, COL8A2, COX5BP1, COX6CP10, CRIP1, CTAGE1, CTC-260E6.2, CTD-2061E19.1, CTD-2122P11.1, CYCSP42, CYP4F23P, DDX3Y, DNAJC19P9, DPH3P1, DPP3P1, EEF1A1P10, EEF1A1P24, EEF1A1P27, EEF1A1P5, EEF1B2P2, EIF2S3B, EIF3FP3, EIF4A1P10, EIF4A1P6,
EIF4BP6, EIF4BP7, ELN, EPHB2, FABP3P2, FNDC1, FOXO6, FTH1P2, FTH1P5, GALNT16, GAPDHP44, GAPDHP51, GAPDHP63, GAPDHP65, GNAI2P1, GPX1P1, HBB, HINT1P2, HLA-DRB8, HLA-K, HLA-V, HOXB13, HOXC11, HSP90AA6P, HSP90AB3P,
HSP90AB6P, HSP90B2P, HSPA8P14, HSPE1P9, IGHV7-81, ILDR2, IMMTP1, ISCA1P1, KB-1205A7.1, KCNIP3, LA16C-3G11.7, LDHAP7, LGMNP1, MESP1, MMP23B, MRPL2P1, MTMR9LP, MTND5P10, MTRNR2L13, MYOG, NACA3P, NACA4P, NDUFB9P2, NPAS2, NPM1P8,
NPTXR, NUCLEOLINP2, OMD, PAGE4, PCSK1, PDIA3P1, PEBP1P2, PES1P2, PGAM1P2, PGK1P2, PIN4P1, PLP2, PPIAP22, PRAC2, PRKAR1AP1, PRR13P4, PSMA6P1, PSMD8P1, PTMAP2, RAB1C, RANP6, REM1, RGS11, RNF5P1, RP1-101G11.2,
RP1-146I3.1, RP11-1036E20.7, RP11-109P14.8, RP11-204K16.1, RP11-215P8.1, RP11-229A12.2, RP11-23F23.3, RP11-265B8.5, RP11-275F13.3, RP11-286H14.4, RP11-296A18.5, RP11-305L7.5, RP11-307I14.2, RP11-329A14.2, RP11-32B5.1, RP11-334L9.1, RP11-343B5.1, RP11-344L21.1, RP11-347C18.1, RP11-350J20.9, RP11-369G6.2, RP11-385M4.2, RP11-388B24.4, RP11-396C23.3, RP11-39C10.1,
RP11-416L21.2, RP11-434I12.5, RP11-440K22.1, RP11-446E9.1, RP11-467N20.7, RP11-471G13.2, RP11-524L6.2, RP11-543B16.2, RP11-543E8.2, RP11-555H23.1, RP11-561N12.1, RP11-567G24.1, RP11-64K7.1, RP11-672L10.5, RP11-759L5.2, RP11-77P16.1, RP11-829H16.2, RP11-92C4.4, RP3-406A7.1, RP3-426I6.2, RP3-486I3.4, RP3-507I15.1, RP4-570O12.2, RP4-803A2.1, RP5-837J1.1,
RP5-854E16.2, RP6-218J18.2, RPL10L, RPL10P1, RPL17P20, RPL18P13, RPL24P4, RPL29P24, RPL34P33, RPL3P2, RPL4P3, RPL4P4, RPL5P29, RPL7P11, RPL7P5, RPLP0P6, RPS15AP25, RPS15AP9, RPS23P7, RPS3AP22, RPS4XP6, RPS8P3, RPSAP23, RPSAP25, RPSAP28,
RPSAP31, S100A6, SDHDP2, SLC25A5P5, SLC2A2, SNRPGP8, SNTA1, ST13P18, SUCLA2P3, TBCAP1, TBL1Y, TCEAL3, TECRP2, TMED10P1, TRIO, TUBB4BP7, UBBP1, UBBP3, UBBP4, USP9Y, VDAC1P10, VDAC1P2, VDAC1P3, WDR82P2, YWHABP1
